Set: Socs3 Constitutive expression mouse GSE17063 sample 1189
Species: Mus musculus
Database: Enrichr library Gene Perturbations from GEO
Study: GSE17063
Set type: genes differentially expressed after knockdown, knockout, mutation or overexpression of the named gene
Resource: http://www.ncbi.nlm.nih.gov/geo/

Up-regulated or higher (288):
Cyct, Cytip, Or8g18, Birc7, Acot2, Snora41, Zdbf2, Acp5, Prag1, Vmn1r15, Vmn2r27, Adamts9, Zfp617, Zup1, Akr1b8, Gm5592, Cntfr, Or5m3b, Or10al5, Nav3, Gm10404, Or7a41, Or8b50, Retnla, Mt2,
Ccr5, Or8k41, Vmn2r17, Edn1, Spag5, Ces1d, Ssxb10, Tspan6, Zfp735, Gm10400, AI607873, Oprk1, Nudt10, Scyl2, Rdh9, Rbm47, Lum, Enah, Cd53, Utp20, Uqcc5, Ccl12, Ptgfr, Tmprss11b, Bltp3b,
Aadacl2, H2-DMb2, Omd, Mir202, Or5w22, Or5b116, Vmn1r71, Zfp763, Sprr2b, Pde10a, Adora1, LOC100038422, Ccl6, Cip2a, Pramel27, Tlr4, Lgi1, Or5an1, Sfrp4, Mettl21e, Csrp3, Or5b107, Clec4d, Rnd3, Csgalnact1,
Ctla2a, Zfp40, Kcnq5, Sult1c1, Atf3, 4930503E24Rik, Or4f60, Trmt61a, Cyp4a14, Cyp4a12b, Cimap1d, Mir205, Ccl9, Rbm7, Or4f47, Vmn1r181, Shbg, Raver2, Il1r1, Nap1l1, Zfp1008, Slco1a6, 0610040B10Rik, Or11h23, Vmn1r48,
Pdp2, Or2l13, Ca5b, Cnnm4, Or52e19b, Snai3, Ifi205, Or5af2, Il36b, Lyve1, Ctsk, Gnptab, Rasl2-9, A530064D06RIK, Atp11c, Gas5, Crlf3, Gml, Vcf2, Brs3, Vmn2r60, Zfp980, Hbegf, Rasl11b, 4930447A16Rik,
Or5p1, Tec, Nr4a3, Mrgpra9, Adipoq, Cyp7b1, Hsp90aa1, Pigh, Or5p58, Mrpl47, Washc3, Or52m2, Or8c15, Snora20, Ankrd12, Or5h25, Cmpk1, Mustn1, Sestd1, Ifi208, Nudt11, Cenpk, Fthl17f, Mmp13, Oc90, Lilrb4a,
Gas2l3, Cd44, Or6z6, Apaf1, Lilrb4b, Tas2r135, Or6c75, Or5h23, C5ar1, Vmn2r110, Krtap31-2, Acer3, Ccdc174, Or5an10, Clnk, Or10d4b, Msmb, Slc1a5, Cblb, Mir1a-2, Krtap21-1, Klra5, Tshb, Il17f, Gprasp2,
Ppargc1a, Nlrp5, Ca2, Hspa1b, Zc3hav1l, Or5m10b, Frat1, Postn, Nab1, Edar, Nubpl, Tmsb15l, Cd68, Or52a33, Lrrtm3, Cxcr6, Mnd1, Macir, Olfr908, Klra6, Actr6, Or8g33, Vmn2r96, Tuba3b, Rcan1,
Calhm6, Sucnr1, Cyp4a12a, Ifi209, Adig, Rrad, Ccr2, Zswim6, Mir142, I830077J02Rik, Medag, Eif1ad7, Prss39, Vmn2r71, Or2ak6, Hal, Ankrd1, Fscb, Or4a81, Or2aj6, Ca1, Sap30, Or2m12, Pi15, Mir24-1,
Pcdhb3, Tcl1b3, C130023O10Rik, Oog3, Ccl7, Raet1a, Cysltr1, Mir133a-1, Ikzf3, Pira11, Or10d4, Or10ak9, Or5as1, Angptl4, Pnet-ps, P2ry10b, Ly6f, Smarca1, Scgb3a2, Cfd, Mmp3, Vmn1r233, Or52e7, Zfp974, Slamf7,
Ms4a4a, Nup37, Itgam, Gm4884, Itgb2, Ibsp, Chpt1, Or56a3, Xirp1, Spp1, Fbxo5, Gm5709, Mir19b-1, Or8h7, Timp1, Mir1839, Gstm6, Cst9, Izumo2, Psg27, Or4a76, Astl, Lrrc69, Zfp931, 9430053O09Rik,
Scd1, Or1m1, Mmp19, Aspa, Zfp949, Nckap1l, Tbc1d1, Hsd17b13, Arrdc2, Hmox1, Klhl40, Mbip

Down-regulated or lower (312):
LOC100048884, Ptger4, Tekt4, Ccnb1ip1, Or2h2, Or5m9b, Ciart, Or5m8, Sprr1b, Dnajc17, Shisal2a, Prss29, Htra4, Or10x4, Zfp991, Ikzf4, Dbp, Prickle2, Mkx, 1700001O22Rik, Mc3r, Iqsec3, Hpx, Npbwr1, Gm10494,
Apoa1, Alb, Zfp469, Tspyl4, Cyp4f39, 1700018B24Rik, Gbp7, Lefty2, Dleu2, Gpr62, Or13a27, Stfa1, Pate9, Ier2, Crhbp, Orm1, Dync1i1, Ccl8, Ddit4l, Tmem151b, Cyp26a1, Or5t16, Cela3a, Hoxc13, Tmem184a,
Pcdh1, Uqcc6, Dnd1, Krtap19-5, Saa2, Bdh1, Smim23, Or2at4, Apold1, Bcl6b, Myl2, Zfp773, Slc38a4, Trim72, Ikbip, Fam110d, Gc, Vmn1r35, Tns4, Nutm2, Vmn2r54, Cdc42ep1, Mup20, Rtl9, Mug1,
Scp2d1, Gpr45, Ky, Phyhd1, Odc1, Med11, Ambp, Slc15a2, A730045E13Rik, Itih4, Cypt3, Grem2, Pilrb2, Tat, Duxf4, Slc25a25, Myoz2, Gprc5c, Fgb, Nat8f4, Pkp2, Msx1, Cdk19, Cyp8b1, H2-Q5,
Gdf2, Tas2r139, Spic, LOC435333, Gys2, Serpina12, Kctd16, Prx, Amd1, Lratd1, Myod1, Dok5, Msrb1, Snord14e, Id1, Ptpro, Spry4, Or52s1b, Shh, Tesl1, Or6k8, Bmp15, Tm4sf4, Teddm3, Stx1b,
Gbp3, Bicd1, Ifna2, Ndufa12, Tnfsf11, Tonsl, Amd2, Erdr1x, Gdap1, Lelp1, Fabp1, Tmtc2, Fzd4, D130062J21Rik, Mup2, Oxtr, Pacc1, Onecut2, Corin, Erich1, Tigd3, Slc4a5, Iigp1b, Gpr146, Pnoc,
Hes1, Gm11541, Vmn1r229, Eddm13, Mir297b, Fmo4, Bcl6, Fgg, Or10a49, Serpina1c, Ces2e, Gm12185, Or1o3, Kcnab1, Gfral, Exoc7, Mug3-ps, Igfn1, Mir410, Plekhh3, Mir382, Exo1, Irgm2, Srebf1, Tlr13,
Tppp, Or52ae9, Gm4871, Sik1, Ido1, Spinkl, Casp12, Rwdd2a, Mup7, Bmp2, Atp9a, Cilp2, Rpl10l, Sertad3, 9830004L10Rik, Kng1, Zfp658, Gm725, Zeb2os, AF357355, Myh2, Gm382, Kctd14, Cstdc2, Mup4,
Krt86, Or10a3, Spink14, Spink8, Cdk1, Mat1a, Mup3, Zfp37, Gpx3, Nlrp10, Apob, Atp13a5, BC023105, Serpina11, Hapln4, Mcf2, Fgf17, Or56b1, Pzp2, Polk, Hsd17b2, Socs2, Otud1, Apoa2, Gvin4,
Kcnh7, Acsl3, Gtf3c2, Or6b1, Emx2, Defb29, Slc10a4, Cish, Chac1, Gadl1, AF529169, Slc25a3, Or9i1, Klb, Or5b109, Mplkipl1, Dll4, Or5k1b, Ccdc88b, Klf2, Krtap11-1, Gpr83, Slc7a14, Meg3, Lce1c,
Ceacam11, Pou2af1, Egr1, Prdm6, Plk3, Wfdc21, Map9, Oxct2a, Ankrd34c, 6430571L13Rik, Serpina1a, Btnl5-ps, Cbr2, Igkv4-55, V165-D-J-C mu, Hbq1b, Hesx1, 4930429B21Rik, Dusp1, Vmn2r13, Ldhal6b, Cstdc4, Fam3d, Snord14d, Ttr,
Cd82, Pde4b, Mucl3, Bhmt2, Ptk6, Gbp4, Or5b122, Serpina3k, Tgtp1, Gnaz, Mettl21c, Katnal2, Mup1, Or5w14, Cd1d1, Vmn2r93, Kcna4, Gna15, Neurod4, Egr3, H2-Q6, Ahsg, Haus5, Rad51, Serpina1b,
Tmem100, AY512931, Nr4a1, Ppfia3, Cnksr2, Fos, Mss51, Bhlhe40, Plcxd1, Btg2, Nnt, Krabd5
